Set: CPC006 HA1E 6H-l-690,330-10.0
Species: Homo sapiens
Database: Enrichr library LINCS L1000 Chem Pert
Set type: genes differentially expressed after treatment with a drug or compound
Resource: https://clue.io/

Up-regulated or higher (17):
TRIM13, BCL6, FLJ42627, CMAS, CTSE, STUM, DLEC1, C1QA, ADH5, CEP76, ATP6V0E1, C6orf47, SLC5A6, CCHCR1, AURKA, PLCE1, IL16

Down-regulated or lower (14):
- CXCR1 (C-X-C motif chemokine receptor 1)
- UBE3C (ubiquitin protein ligase E3C)
- SERPINA6 (serpin family A member 6)
- ZNF821 (zinc finger protein 821)
- ATXN2L (ataxin 2 like)
- APOC1 (apolipoprotein C1)
- AKR1B1 (aldo-keto reductase family 1 member B)
- ATP5MJ (ATP synthase membrane subunit j)
- CFLAR (CASP8 and FADD like apoptosis regulator)
- ZSCAN18 (zinc finger and SCAN domain containing 18)
- TANC2 (tetratricopeptide repeat, ankyrin repeat and coiled-coil containing 2)
- ZNF83 (zinc finger protein 83)
- ZSCAN2 (zinc finger and SCAN domain containing 2)
- HNRNPAB (heterogeneous nuclear ribonucleoprotein A/B)
